Organism: Mus musculus
Source: Enrichr library HDSigDB Mouse 2021
Set type: gene signatures collected for Huntington's disease research
Resource: https://www.hdinhd.org/

Genes (32):
Eef2 Abcb8 Xrcc5 Aqp1 B4galt7 Steap4 Tnnt2 Kcng1 Htr2c Tmem72 Rrm2b B3gat1 Nop14 Ptpro Col4a4 Grk4 Abcf2 Armcx6 Dpysl4 Ephb6 Klhl1 Pcdh20 Galns Pcdhb3 Npy1r
Lipg Dzip1 Morc4 Cntn6 Hook2 Sfmbt2 Taf4b

Gene list: Genes Up-Regulated In CAG Length-Dependent Genes In 2 Mon Mouse Striatum PMID26900923
Study: PMID:26900923
